H-89-6921
Homo sapiens, Harmonizome dataset CMAP Signatures of Differentially Expressed Genes for Small Molecules

Set type: small molecule perturbation
Association: gene-small molecule associations by differential expression of gene following small molecule perturbation
Measurement: gene expression by microarray

Increased expression (99):
ABLIM1, ACACB, AFAP1, AGFG1, ANKRD12, APLP2, ASAP1-IT1, ASTE1, ATF5, BCKDHB, BICD2, BLTP2, CEP290, CLCN3, COL1A1, CPE, CREB1, DDX54, DSC2, DYNC2LI1, EEF1D, EIF4G1, EIF5A, EIF5B, ELMO2,
EPS8L1, GAB2, GALK2, GRWD1, HIC2, HIPK1, HIRA, HOOK1, HSPG2, IQGAP1, ITGB2, KCNMB3, KLHL24, LARGE1, LOC730101, MAOA, MED1, MTOR, MYOF, NBN, NME5, NMT2, NOP14-AS1, NPM3, NR2C2,
NR3C1, PBXIP1, PDCD4, PDGFA, PGK1, PHACTR2, PHF3, PLXNA2, PRKAR1B, PRMT2, PSME4, QRSL1, RAD23B, RANGAP1, RASSF8, RBL2, ROBO3, RPL14, RPL38, SEC14L1, SERINC5, SETDB1, SF1, SGSM2, SLC16A3,
SLC7A1, SMAD5, SNX27, SOCS6, SPTBN1, STEEP1, SUGP1, TBL1X, TCAF1, TGFBR3, TGFBRAP1, TGOLN2, TMBIM1, TMOD3, TPP2, TRA2A, TRIO, TWF1, UBE2O, WNK1, WWC2, ZBTB38, ZFR, ZNF200

Decreased expression (98):
AATF, AGBL5, ALS2CL, ASCC1, B3GNT2, BMP4, CA11, CASZ1, CCNJ, CDA, CHRNA5, CLDN1, CTDP1, CWF19L1, CYB5R1, CYB5R2, DCLRE1A, DDA1, DEAF1, EIF2S3, EPB41L5, FAM110B, FAM86C1P, FGL1, GABRR2,
GAREM1, GDAP1, GDE1, GNA13, GPR3, GRB7, HOXB13, HOXB2, HPS6, HYAL3, IFI6, ISYNA1, KDELR1, KLHL28, LCP1, MAP6D1, METTL8, MOSPD3, MPDU1, MTA2, NFKBIL1, NUP42, P2RX4, PCDH12, PDK1,
PECR, PGD, PHC1, PIGZ, PLCG2, PNMA3, POGK, POLR2J, POLR2J2, PPP1R3C, PRB3, PRPF8, PSAT1, PSENEN, PSMC3, R3HCC1L, RANGRF, RHBDF2, RNF126P1, RNF19A, RRAS, SAMD9, SARS2, SELENOT, SFT2D2,
SH3BGRL3, SIGMAR1, SLC14A1, SMU1, SPTLC3, SYTL2, TBC1D17, TBL1XR1, TCTN1, TINF2, TMEM212, TMEM230, TNFRSF12A, TOMM22, TRABD, TRAF6, UBE2M, USP21, YIPF5, ZFYVE21, ZMAT5, ZNF134, ZNF767P
